# IFN-alphacon1 DB05258 human GSE5542 sample 2474

Organism: Homo sapiens
Source: Enrichr library Drug Perturbations from GEO
Set type: genes differentially expressed after treatment with a drug or compound
Resource: http://www.ncbi.nlm.nih.gov/geo/

Up-regulated or higher (313):
ATP5PD, PON2, IFIT1, EIF3B, MT1H, PSMA6, PDIA6, IRF7, CDC25B, CEBPB, TRIM6-TRIM34, IER2, NAPA, RPS2, KRT7, TAP1, GCLM, GPRC5A, JUND, ACTG1, DDOST, IFIH1, CAPZA1, TALDO1, PSMB3,
KPNA2, TUBA1C, GNG5, RPL27, HLA-J, H1-0, SP100, EIF3D, GSTO1, COX6C, ADGRE1, UBE2L6, AGRN, ATP2A2, PRAME, PHF11, P4HA1, MYD88, OAS2, ID2, STAT1, FEN1, NMI, RHOB, HJURP,
DUSP1, UBE2S, MX2, TFRC, SDC1, HLA-G, F8A1, IFIT5, ISG20, TGFBI, AP2S1, IFI6, LAP3, SPP1, HNRNPA1P10, HLA-A, IFITM1, HLA-E, RPN2, DDX24, LOC100507328, MX1, ALDOA, TAPBP, SLIRP,
EIF6, CTSL, IFITM2, DNAJA1, CFL1, SSR4, PLSCR1, HSPA1A, CNP, PRKD2, CNBP, DYNLL1, SFN, SAMHD1, CUTA, SIK1, UQCRFS1, PSMB8, NDUFC1, MT2A, NUCLEOLIN, TRIM16, S100A11, PSAP, FABP5,
ID3, CALM2, TUBA1B, CCT6A, IFI30, PCNA, RPL8, PTTG1, TM4SF1, HIF1A, GLA, ATP5PF, RBCK1, IFI27, DNMT1, PSMA1, PFKFB3, SDCBP, DDX60, SRP14, NOMO2, FADS2, HLA-F, NFKBIA, TMSB4X,
NACA, RPL23A, TDRD7, AKR1C2, HSPA8, H2BC12, ISG15, B2M, HERC5, MISP, CNDP2, FAU, TSKU, IFI35, TRIM21, TUBB3, CRIP1, MT1X, FBL, LAPTM4A, H2AZ1, HSP90B1, CKAP4, SF3B2, RETREG3,
DDX47, AHSA1, TOB1, GSTP1, AKAP12, ARPC3, CTDNEP1, PES1, RPS26, PDIA3, PLS3, CD24, FLNA, CD81, IGFBP4, VDAC2, CST3, IFI44, BASP1, COX8A, S100P, RPL19, RPS4X, PGAM1, ATP5MC3,
PSMB9, APOBEC3B, RPS29, CDC20, COX7B, OAS1, JPT1, RRS1, VAPA, PARP12, ADAR, TMEM258, USP11, PABPC3, PSMA3, UQCRQ, PAPSS1, PPIA, RGS2, LAMA5, IRF9, HSPE1, IFI44L, PFKP, ATP5MG,
RPLP1, RPL36AL, PKM, C1QBP, ERH, PPIB, KRT81, HLA-B, MPRIP, IFI16, NPC2, PSMB5, RBM10, PFN1, RPS27A, CCNB1, RPL21, COX5A, NAA50, TUBA4A, PSME2, ACTN4, S100A6, TREX1, RPS19,
IGFBP3, UGDH, EIF3K, TMEM147, SNRPC, FOXM1, AKR1C1, MORF4L2, HSPB1, TRMT5, PSMD7, COX5B, RPL36, TRIM22, RABAC1, LGALS3BP, POP4, SRM, HERC6, POLR2I, SLC3A2, PTMA, SP110, PSME1, HMGN2,
IFIT3, PGD, C1R, GPX2, ATP1B3, HLA-C, BEX3, LIPA, SPATS2L, PDLIM1, CCT8, ATP6AP1, CKS2, OAS3, CHMP5, H1-10, PGM1, ENY2, TRIM14, NDUFB4, AURKAIP1, PCBP1, HSPA5, RIGI, FKBP4,
RPL28, MT1HL1, PTBP1, FKBP11, OASL, DYNLRB1, NPM1, BST2, DSP, NDUFAB1, SUMO2, PPA1, RPLP2, KRT8, MLF2, MYL12A, CYP24A1, USP18, UTP6, SLC7A5, EIF2AK2, SNRPB, HMGA1, EIF4A3, C1S,
TPI1, AVPI1, COX6B1, POLR2L, LY6E, TUBB4B, HSPA1B, IFITM3, MYL12B, FN1, SHFL, SAE1, MRPL12

Down-regulated or lower (287):
AARS1, ABHD4, ACAT1, ACO1, ACOT9, ACTB, ACTR2, ADSL, AGPAT5, AGPS, AHNAK, AHNAK2, AIDA, AKR1A1, AKR1B10, ALDH1A1, ALDH3A1, AMIGO2, AMZ2, ANXA2, ANXA2P2, ARL6IP5, ARPC1A, ASNS, ATF4,
ATP5F1B, ATP5F1C, ATP5MJ, ATP6V1F, ATP6V1G1, BSG, BUB3, BZW1, C19orf53, CANX, CAV1, CCNG1, CCNI, CCT5, CCT7, CD63, CDK4, CDKN3, CHCHD2, CLNS1A, CLTC, CNOT7, CNTN1, COA3, COMMD10,
COPS5, COTL1, COX7A2L, CSRP1, CTCFL, CTNNAL1, CYC1, DBI, DDIT4, DEK, DHX40, DNM1, DSTN, DTYMK, EEF1A1, EEF1B2, EEF1G, EEF2, EIF1, EIF2S2, EIF3CL, EIF3E, EIF3L, EIF4A2, EIF4B,
EIF4EBP1, EIF5A, EMC8, EPRS1, ETF1, ETFA, FIS1, FTH1P5, FTL, GABARAP, GARS1, GCLC, GCSHP5, GDE1, GDI2, GET1, GHITM, GLO1, GSR, GTF3A, H3P6, H4C3, HAX1, HIGD1A, HINT1,
HK1, HLTF, HNRNPA0, HNRNPA3, HSPD1, IARS1, IARS2, ID1, IFRD2, IMPA1, IMPDH2, INAVA, IRAK1, ITGAE, JAK1, KCMF1, KIF5B, KRT18, LAMTOR5, LASP1, LOC441259, LRRC59, LRRC8D, LSM4, LSM7,
LTA4H, MAP1B, MAT2A, MDH1, METTL9, MIF, MKNK2, MMD, MORF4L1, MRPL18, MRPL24, MRPL3, MRPL33, MRPL42, MRPS16, MRTO4, MSN, MTCH1, MTHFD2, MTIF2, MTREX, MYOF, NARS1, NBPF14, NDUFB2,
NDUFS5, NEIL3, NGRN, NHP2, NIT2, NME1, NME1-NME2, NME4, NOP53, NQO1, NSA2, NT5DC2, NUPR1, ODC1, OLA1, PABPC1, PARK7, PHB2, PNO1, POLR1D, POLR2J, POP5, PRDX1, PRMT1, PRPF8,
PSAT1, PSMD14, PSMD8, PTDSS1, PTP4A2, PUM3, PYCR1, QARS, RAB13, RAC1, RACK1, RAN, RBBP8, RLIM, RPL10A, RPL11, RPL12, RPL13A, RPL13AP6, RPL14, RPL15, RPL17, RPL18, RPL23, RPL24,
RPL26, RPL27A, RPL3, RPL30, RPL31, RPL34, RPL36A, RPL39, RPL4, RPL41, RPL5, RPL6, RPL7A, RPL9, RPLP0, RPLP0P6, RPS15A, RPS16, RPS18, RPS23, RPS24, RPS27L, RPS3, RPS3A, RPS4Y1,
RPS5, RPS6, RPS7, RPS8, RPSA, RSL24D1, RTL8C, S100A10, S100A4, SEC11A, SELENOT, SEPTIN2, SERPINE1, SLC1A5, SLC25A3, SLC25A6, SLC38A1, SNF8, SNRPD2, SNX3, SNX5, SPDL1, SRP19, SRP9, STARD7,
STRAP, SUCLG1, TAF9, TAGLN2, TCEA1, TEX261, TIMM8B, TKT, TMEM106C, TMEM126B, TMEM14B, TMSB10, TOMM20, TPD52L1, TPRKB, TRAM1, TRIB3, TUFM, TXN, TXNRD1, UBC, UCHL1, UCK2, UGP2, USP9X,
VIM, VPS51, VTI1B, XPO1, XRCC5, YBX1, YWHAB, YWHAE, YWHAQ, YWHAZ, ZNF706, ZWILCH

Study: GSE5542
